SETDB1 KD THP1 HUMAN GSE103409 SGRNA9DAY7 RNASEQ UP
Homo sapiens, ChEA3 benchmark signatures

Content: genes that go up after a single transcription factor is knocked out, knocked down or overexpressed (GEO study)

Genes (478):
ABCA7, ABHD16A, ABHD17A, ABR, ACADVL, ACIN1, ACO2, ACTN1, ADAMTSL4, ADAR, ADGRA2, ADGRE5, ADRM1, AGAP3, ALDH16A1, ANAPC2, ANAPC5, ANXA2, ANXA6, AP2A1, AP2M1, AP3D1, APLP2, APOBR, APP,
ARF1, ARHGDIA, ASAH1, ATF6B, ATP13A1, ATP1A1, ATP2A2, ATP5F1A, ATP5F1B, ATP5MC3, ATP6AP1, ATP6V0B, ATP6V0C, ATP6V0D1, AUP1, BOP1, BST2, CA2, CALR, CANX, CAPG, CAPRIN1, CARD9, CCAR2, CCDC88B,
CCR2, CCT3, CCT5, CCT7, CD63, CD68, CD74, CD81, CDC20, CDC37, CDC50A, CDK11A, CDK11B, CEBPA, CHI3L1, CLCN7, CLEC11A, CLN6, CLPTM1, CLPTM1L, CLTA, COL9A2, COLGALT1, COPE, CORO1A,
CORO1B, COX4I1, CPSF1, CPT1A, CREG1, CSF3R, CSNK1D, CTBP1, CTNNB1, CTPS1, CTSB, CTSC, CTSD, CTSH, CTSL, CTSZ, CUL1, CYBA, CYC1, DDX39A, DDX5, DDX54, DEGS1, DENND4B, DGAT1,
DGKZ, DHX30, DHX9, DNAJA1, DNAJB11, DNASE2, DNM2, DNMT1, DPP7, DRAP1, DYNC1H1, ECM1, EDF1, EEF1B2, EEF1D, EEF1G, EEF2, EFTUD2, EHBP1L1, EHMT1, EIF3B, EIF3C, EIF3K, EIF3L, EIF4A1,
EIF4G1, EIF6, EMC10, EME2, EMILIN2, ENG, ENO1, ESRRA, EXO5, FARSA, FAU, FERMT3, FES, FSCN1, FUS, GAK, GAPDH, GAS6, GBA1, GCN1, GGA2, GLO1, GMIP, GOLGA8N, GPS1,
GPX1, GPX4, GRIN2D, GRINA, GRK2, GRN, GSDMD, H2AC19, H3-3B, HADHA, HCFC1, HDLBP, HEXB, HGS, HLA-E, HLA-F, HM13, HMGA1, HMOX1, HNRNPAB, HNRNPF, HNRNPUL2-BSCL2, HSP90AA1, HSP90AB1, HSP90B1,
HSPA4, HSPA5, HSPA8, HSPA9, HSPD1, HYOU1, IDH2, IFI27, IFI30, IFI44, IFITM1, IGF2R, IL6R, ILF3, INPPL1, IRAK1, IRF8, ISG15, ITGA5, ITGAX, ITGB1, KARS1, KCNAB2, KHDC4, KIAA0930,
KIAA2013, KIFC1, KIFC2, KIFC3, LAIR1, LAP3, LAPTM5, LASP1, LENG8, LGALS9, LMNA, LONP1, LRCH4, LRPAP1, LRPPRC, LY6E, LYZ, LZTS2, MAN1B1, MAN2B1, MAN2C1, MAP7D1, MAPK12, MAT2A, MAZ,
MCL1, MCM3, MCM4, MCM5, MDH2, MEF2D, MFSD1, MFSD12, MMP14, MOGAT1, MOGAT2, MOV10, MRC2, MROH1, MROH6, MRPL12, MS4A6A, MT-CO1, MT-CO2, MT-ND6, MTX1, MVP, MX1, MYB, MYH9,
MYO1F, MYO9B, NAPRT, NAPSA, NAT8, NCKAP1L, NCLN, NDUFB9, NDUFV1, NECTIN2, NFE2L1, NFYC, NOL6, NOMO1, NOMO2, NPIPA1, NPLOC4, NPM1, NUCLEOLIN, NUMA1, NUP210, OAZ1, OSBPL5, P2RY8, P3H1,
P4HB, PABPC4, PARK7, PARP1, PARP10, PARVG, PCBP1, PCNX3, PDIA4, PDXK, PECAM1, PES1, PFKP, PFN1, PGAM4, PGD, PHIP, PHRF1, PI4KA, PIEZO1, PKD1P1, PLD3, PLEC, PLIN2, PLIN3,
PLOD1, PLOD3, PLPPR3, PLXNB2, PML, PNPLA2, POLD1, POLR2A, POR, PPIE, PPP1CC, PPP1R12C, PPP6R1, PPY, PRAME, PRKCD, PRKDC, PRMT1, PRPF19, PRPF6, PRPF8, PRRC2A, PRTN3, PSMA5, PSMB10,
PSMB8, PSMB9, PSMD2, PSMD3, PSMD4, PSMD8, PTBP1, PTOV1, PTPN7, PUF60, PYURF, QSOX1, RAB5C, RABL6, RACK1, RASA3, RASGRP2, RCC2, RGPD6, RNF40, RPL10A, RPL13A, RPL17, RPL18, RPL18A,
RPL19, RPL28, RPL3, RPL35, RPL37A, RPL4, RPL5, RPL7A, RPL8, RPN1, RPS10, RPS11, RPS14, RPS15, RPS16, RPS18, RPS19, RPS2, RPS3, RPS5, RPS6KA1, RPS8, RPSA, RTCB, RUVBL2,
SAFB, SAMHD1, SART1, SCAP, SCARB2, SCRIB, SDC2, SDF2L1, SDF4, SDHA, SEC24D, SEC61A1, SERPINH1, SET, SF3A1, SF3B2, SF3B4, SIL1, SIPA1, SIRPA, SLC11A1, SLC16A3, SLC25A21, SLC25A3, SLC25A5,
SLC25A6, SLC38A10, SLC39A7, SLC3A2, SMARCA4, SMG5, SND1, SNRNP200, SNRNP70, SON, SP110, SPI1, SRPRA, SRRM2, SRSF1, SRSF2, SRSF7, SSR2, ST14, STAT6, STIP1, STXBP2, SUGP2, SUN2, SUPT5H,
SURF4, SYNCRIP, SYNGR2, SYVN1, SZT2, TALDO1, TBC1D2, TBC1D9B, TCF25, TCIRG1, TCP1, TGFBI, TGFBR1, TLN1, TMC6, TMED9, TMEM259, TNFRSF1A, TNRC18, TONSL, TRABD, TREM2, TRIM14, TRIM28, TRIM56,
TTC7A, TTYH3, TUBB4B, TUFM, TYMP, U2AF1, U2AF2, UAP1L1, UBA1, UBA7, UBB, UBE2L6, UBTF, UNC93B1, UQCC2, UQCRC1, VARS1, VCP, WASH5P, WDR1, XAB2, XPO6, XRCC5, XRCC6, ZFAND5,
ZMPSTE24, ZNF117, ZYX
